Gene set: CRCGN017_MCF10A.WT.HP_24H:E22
Species: Homo sapiens
Database: Harmonizome dataset Carcinogenome Chemical Perturbation Carcinogenicity Signatures
Description: sodium (e)-4-hydroxy-3-((4-sulfonatonaphthalen-1-yl)diazenyl)naphthalene-1-sulfonate 105.18 um perturbation at 24 h in MCF10A.WT.HP (Carcinogenome)
Set type: small molecule perturbation
Association: gene-small molecule perturbation associations by differential expression of gene following small molecule perturbation
Measurement: gene expression by L1000 assay

Increased expression (16):
SPAG4 CASP2 ADAM10 PPARG SSR3 MTA2 EIF2S3 PLS1 MINDY2 RBBP5 TOMM22 BANF1 NUTF2 MAP3K1 MDM4 HNRNPL

Decreased expression (11):
TM9SF3, MT2A, HMG20B, MT1X, ACAA1, SUPV3L1, SLC25A28, CREG1, MMS19, SEC24C, EHHADH
